Gene set: Genes Down-Regulated In Htt-N171-82Q Vs Htt-N171-19Q Changed Genes In Rat Striatal Neurons GSE1918
Species: Homo sapiens
Database: Enrichr library HDSigDB Human 2021
Study: GSE1918
Set type: gene signatures collected for Huntington's disease research
Resource: https://www.hdinhd.org/

Genes (231):
SORCS2, GUCY1A1, KCNC2, GAS7, NRGN, MSANTD3-TMEFF1, PATJ, NEFM, GRIA3, BRINP1, KCND2, TRPC4, NRXN3, RBFOX3, SIPA1L1, NECAB2, SLCO1C1, ADARB1, CYP51A1, IQSEC1, MAT2B, AKAP7, RGS4, LBH, NEFH,
SLA, LZTS1, NTNG1, ATP1B1, ATP2B2, CORT, LPL, NCALD, CKMT1B, CD200, PGM2L1, DNM3, DUSP1, SSTR1, PDZRN3, PITPNM2, PDE2A, TCAP, PMVK, CHRM3, COX6A2, TSPAN5, FOXP1, PLCXD3, PVALB,
PPP3CA, LIMCH1, STMN4, IGF1, SCG2, TNIK, DGKZ, GUCY1B1, ATP2A2, RASD2, HS3ST1, LMO4, NRSN1, ARPP21, KCND3, CACNG3, DRD1, CXXC5, GDA, LAMB1, SPHKAP, TTC7B, CADPS2, PTPN5, DCLK1,
NEFL, C1QTNF4, SEPTIN6, SYNDIG1, PGBD5, PPP1R1B, CADPS, EPHA4, VGF, HS3ST2, SCD, WIPF3, ASPH, HRH3, TMEM65, STMN1, KCNIP2, NNAT, MTFP1, MEF2C, MMD, RASL11B, ACKR3, PPM1L, YWHAH,
APBA2, NEU2, MAPK10, GREM1, PTMA, FSTL1, PRKCB, NTRK2, KCNA1, RTN4RL1, ATRNL1, RAPGEF5, CCN2, CAMK2A, ACAT1, GDF10, ETS2, PCP4, GABBR2, OLFM1, ITPR1, RELN, CITED2, CDO1, NEXN,
NPY, ENC1, HTR2C, SYTL2, VSNL1, LNX1, TRPC3, PDLIM3, BAIAP2, RGS2, SYNPR, TRIO, GPR155, BAMBI, CDH13, ALCAM, MEIS2, GMPR, CKMT1A, MYO5B, GPR88, LRATD1, CPNE5, CAMKV, TPBG,
USP2, SPOCK2, SLC24A3, RASD1, PLK2, RCAN2, PDE4B, GLS2, INPP4B, KCNC1, SERPINI1, TRIB2, OXCT1, NXPH1, NTM, NPTX1, PELI1, NGEF, NUDT4, NR4A3, TMEM178A, NELL2, TLE2, DLGAP1, STK32C,
PDE10A, MYT1L, PENK, ELMOD1, CNKSR2, GABRA5, GPR6, IGFBP3, SORCS3, CDS1, PRKCE, AMIGO2, GRP, WSCD1, DUSP14, NOS1AP, CNR1, PTHLH, GAD1, VLDLR, CBARP, SNCA, PIP4K2A, CRTAC1, IVNS1ABP,
KCNJ4, PRSS23, CPLX1, KCNK13, LMO7, NELL1, PCP4L1, CELF4, PLCB1, BZW2, CRACDL, PMEPA1, CHN1, SCN1A, GLRA2, PLCL1, KCNS3, ASIC2, RYR2, OPCML, ANK3, PNOC, MPPED1, TMEFF1, PTPRD,
TMEM41A, CACNB2, NSG2, EPB41L1, SGK1, SST
